Organism: Homo sapiens
Source: Harmonizome dataset Carcinogenome Chemical Perturbation Carcinogenicity Signatures
Set type: small molecule perturbation
Association: gene-small molecule perturbation associations by differential expression of gene following small molecule perturbation
Measurement: gene expression by L1000 assay

Increased expression (40):
- MYLK (myosin light chain kinase)
- KCNK1 (potassium two pore domain channel subfamily K member 1)
- CCL2 (C-C motif chemokine ligand 2)
- PPARG (peroxisome proliferator activated receptor gamma)
- UBQLN2 (ubiquilin 2)
- BACE2 (beta-secretase 2)
- CBR3 (carbonyl reductase 3)
- ADRB2 (adrenoceptor beta 2)
- PRR15L (proline rich 15 like)
- INPP4B (inositol polyphosphate-4-phosphatase type II B)
- GSTZ1 (glutathione S-transferase zeta 1)
- PLSCR1 (phospholipid scramblase 1)
- SSBP2 (single stranded DNA binding protein 2)
- VAV3 (vav guanine nucleotide exchange factor 3)
- GPER1 (G protein-coupled estrogen receptor 1)
- TBPL1 (TATA-box binding protein like 1)
- EGF (epidermal growth factor)
- DCUN1D4 (defective in cullin neddylation 1 domain containing 4)
- CYCS (cytochrome c, somatic)
- SNAP25 (synaptosome associated protein 25)
- SLC27A3 (solute carrier family 27 member 3)
- PAF1 (PAF1 component of Paf1/RNA polymerase II complex)
- SHB (SH2 domain containing adaptor protein B)
- PLSCR3 (phospholipid scramblase 3)
- CCNF (cyclin F)
- PAFAH1B3 (platelet activating factor acetylhydrolase 1b catalytic subunit 3)
- RPL39L (ribosomal protein L39 like)
- SLBP (stem-loop histone mRNA binding protein)
- ELF2 (E74 like ETS transcription factor 2)
- CSAD (cysteine sulfinic acid decarboxylase)
- CHN1 (chimerin 1)
- CTSB (cathepsin B)
- KIAA0232 (KIAA0232)
- TEAD1 (TEA domain transcription factor 1)
- WWC2 (WW and C2 domain containing 2)
- GARRE1 (granule associated Rac and RHOG effector 1)
- CCNG2 (cyclin G2)
- CDCA4 (cell division cycle associated 4)
- COX7B (cytochrome c oxidase subunit 7B)
- TGFBR2 (transforming growth factor beta receptor 2)

Decreased expression (38):
- OXA1L (OXA1L mitochondrial inner membrane insertase)
- SLC25A13 (solute carrier family 25 member 13)
- CHMP4B (charged multivesicular body protein 4B)
- DNTTIP2 (deoxynucleotidyltransferase terminal interacting protein 2)
- LDHD (lactate dehydrogenase D)
- DNM1L (dynamin 1L)
- DNAJB1 (DnaJ heat shock protein family (Hsp40) member B1)
- DHRS7 (dehydrogenase/reductase 7)
- SCAND1 (SCAN domain containing 1)
- GOLT1B (golgi transport 1B)
- TLCD3A (TLC domain containing 3A)
- CCNB2 (cyclin B2)
- NVL (nuclear VCP like)
- ST6GALNAC2 (ST6 N-acetylgalactosaminide alpha-2,6-sialyltransferase 2)
- MAPK13 (mitogen-activated protein kinase 13)
- ALDH1A1 (aldehyde dehydrogenase 1 family member A1)
- SESN1 (sestrin 1)
- CACNA2D2 (calcium voltage-gated channel auxiliary subunit alpha2delta 2)
- RFC2 (replication factor C subunit 2)
- NR2F6 (nuclear receptor subfamily 2 group F member 6)
- SUPV3L1 (Suv3 like RNA helicase)
- BUB1B (BUB1 mitotic checkpoint serine/threonine kinase B)
- ACAA1 (acetyl-CoA acyltransferase 1)
- GFOD1 (Gfo/Idh/MocA-like oxidoreductase domain containing 1)
- RBM34 (RNA binding motif protein 34)
- CHP2 (calcineurin like EF-hand protein 2)
- UBE2Q1 (ubiquitin conjugating enzyme E2 Q1)
- CLIC4 (CLIC family member 4)
- SLC4A2 (solute carrier family 4 member 2)
- HSPA8 (heat shock protein family A (Hsp70) member 8)
- PRTN3 (proteinase 3)
- TLR4 (toll like receptor 4)
- RNF167 (ring finger protein 167)
- HSPA6 (heat shock protein family A (Hsp70) member 6)
- FZD10 (frizzled class receptor 10)
- GDF10 (growth differentiation factor 10)
- SLC3A2 (solute carrier family 3 member 2)
- VIPR1 (vasoactive intestinal peptide receptor 1)

Set: CRCGN008_HEPG2_24H:N10
pyrazinamide 4.95 um perturbation at 24 h in HEPG2 (Carcinogenome)
